BRD-K69840642_HDAC6 inhibitor ISOX_OV7_6.0_h_10.0_um
Homo sapiens, Harmonizome dataset LINCS L1000 CMAP Signatures of Differentially Expressed Genes for Small Molecules

Set type: small molecule perturbation
Association: gene-small molecule associations by differential expression of gene following small molecule perturbation
Measurement: gene expression by L1000 assay

Increased expression (94):
- TAC1 (tachykinin precursor 1)
- SPINK1 (serine peptidase inhibitor Kazal type 1)
- PRKAR2B (protein kinase cAMP-dependent type II regulatory subunit beta)
- HSPB8 (heat shock protein family B (small) member 8)
- ASRGL1 (asparaginase and isoaspartyl peptidase 1)
- CDK2 (cyclin dependent kinase 2)
- MYO6 (myosin VI)
- FBLN1 (fibulin 1)
- TUBB2A (tubulin beta 2A class IIa)
- PROM1 (prominin 1)
- WFDC1 (WAP four-disulfide core domain 1)
- TUBB2B (tubulin beta 2B class IIb)
- PLS1 (plastin 1)
- STXBP1 (syntaxin binding protein 1)
- SLC12A2 (solute carrier family 12 member 2)
- SLC26A3 (solute carrier family 26 member 3)
- ADAM10 (ADAM metallopeptidase domain 10)
- FBP1 (fructose-bisphosphatase 1)
- SCPEP1 (serine carboxypeptidase 1)
- SEPTIN6 (septin 6)
- FADS3 (fatty acid desaturase 3)
- TSPAN13 (tetraspanin 13)
- SLC1A1 (solute carrier family 1 member 1)
- SST (somatostatin)
- CEACAM5 (CEA cell adhesion molecule 5)
- HBB (hemoglobin subunit beta)
- NQO2 (N-ribosyldihydronicotinamide:quinone dehydrogenase 2)
- OLR1 (oxidized low density lipoprotein receptor 1)
- TBPL1 (TATA-box binding protein like 1)
- DDC (dopa decarboxylase)
- ABAT (4-aminobutyrate aminotransferase)
- CPD (carboxypeptidase D)
- IFI6 (interferon alpha inducible protein 6)
- FOXF1 (forkhead box F1)
- HSPA1A (heat shock protein family A (Hsp70) member 1A)
- SGCE (sarcoglycan epsilon)
- DNAJB1 (DnaJ heat shock protein family (Hsp40) member B1)
- 1060P11.3
- LCN2 (lipocalin 2)
- CLIC4 (CLIC family member 4)
- RCBTB1 (RCC1 and BTB domain containing protein 1)
- SESN1 (sestrin 1)
- MXRA7 (matrix remodeling associated 7)
- ICAM1 (intercellular adhesion molecule 1)
- SPON1 (spondin 1)
- FOLR1 (folate receptor alpha)
- CDKN1C (cyclin dependent kinase inhibitor 1C)
- ANXA3 (annexin A3)
- HIP1R (huntingtin interacting protein 1 related)
- IDH3A (isocitrate dehydrogenase (NAD(+)) 3 catalytic subunit alpha)
- SRGN (serglycin)
- FKBP14 (FKBP prolyl isomerase 14)
- GLRX (glutaredoxin)
- REEP1 (receptor accessory protein 1)
- CEACAM6 (CEA cell adhesion molecule 6)
- LAGE3 (L antigen family member 3)
- ENAH (ENAH actin regulator)
- FKBP1B (FKBP prolyl isomerase 1B)
- STK17A (serine/threonine kinase 17a)
- TUFT1 (tuftelin 1)
- GCH1 (GTP cyclohydrolase 1)
- CD24 (CD24 molecule)
- AGT (angiotensinogen)
- CALM1 (calmodulin 1)
- VAMP1 (vesicle associated membrane protein 1)
- F2RL1 (F2R like trypsin receptor 1)
- QPCT (glutaminyl-peptide cyclotransferase)
- CKB (creatine kinase B)
- FBLN5 (fibulin 5)
- KCTD5 (potassium channel tetramerization domain containing 5)
- MMP12 (matrix metallopeptidase 12)
- RPS6KA2 (ribosomal protein S6 kinase A2)
- ITM2C (integral membrane protein 2C)
- CRISPLD2 (cysteine rich secretory protein LCCL domain containing 2)
- SERPINB9 (serpin family B member 9)
- HPGD (15-hydroxyprostaglandin dehydrogenase)
- ZW10 (zw10 kinetochore protein)
- IRF8 (interferon regulatory factor 8)
- PLAC8 (placenta associated 8)
- WLS (Wnt ligand secretion mediator)
- EZR (ezrin)
- ITM2A (integral membrane protein 2A)
- COBL (cordon-bleu WH2 repeat protein)
- ELF3 (E74 like ETS transcription factor 3)
- CD52 (CD52 molecule)
- RAB11FIP1 (RAB11 family interacting protein 1)
- NOSIP (nitric oxide synthase interacting protein)
- ACAD8 (acyl-CoA dehydrogenase family member 8)
- XIST (X inactive specific transcript)
- CCND3 (cyclin D3)
- RAD9A (RAD9 checkpoint clamp component A)
- ASS1 (argininosuccinate synthase 1)
- CDH17 (cadherin 17)
- NEBL (nebulette)

Decreased expression (80):
- GLUL (glutamate-ammonia ligase)
- IRS2 (insulin receptor substrate 2)
- MAPK6 (mitogen-activated protein kinase 6)
- KEAP1 (kelch like ECH associated protein 1)
- NRIP1 (nuclear receptor interacting protein 1)
- TM4SF1 (transmembrane 4 L six family member 1)
- GABRP (gamma-aminobutyric acid type A receptor subunit pi)
- KRT15 (keratin 15)
- MYOF (myoferlin)
- ALCAM (activated leukocyte cell adhesion molecule)
- DDB2 (damage specific DNA binding protein 2)
- ITGB1BP1 (integrin subunit beta 1 binding protein 1)
- LEPROT (leptin receptor overlapping transcript)
- ASAP2 (ArfGAP with SH3 domain, ankyrin repeat and PH domain 2)
- DRAM1 (DNA damage regulated autophagy modulator 1)
- SNRPE (small nuclear ribonucleoprotein polypeptide E)
- TLR4 (toll like receptor 4)
- DST (dystonin)
- MLPH (melanophilin)
- LY6D (lymphocyte antigen 6 family member D)
- CTNND1 (catenin delta 1)
- PTPN12 (protein tyrosine phosphatase non-receptor type 12)
- NBN (nibrin)
- HSD17B11 (hydroxysteroid 17-beta dehydrogenase 11)
- CCN3 (cellular communication network factor 3)
- ETV1 (ETS variant transcription factor 1)
- PARP2 (poly(ADP-ribose) polymerase 2)
- EIF1AY (eukaryotic translation initiation factor 1A Y-linked)
- TLK1 (tousled like kinase 1)
- RCN1 (reticulocalbin 1)
- DUSP4 (dual specificity phosphatase 4)
- STC2 (stanniocalcin 2)
- IGLJ3 (immunoglobulin lambda joining 3)
- OBSL1 (obscurin like cytoskeletal adaptor 1)
- VGLL4 (vestigial like family member 4)
- SNAI2 (snail family transcriptional repressor 2)
- PRDX4 (peroxiredoxin 4)
- NUCKS1 (nuclear casein kinase and cyclin dependent kinase substrate 1)
- TP53 (tumor protein p53)
- HMGA2 (high mobility group AT-hook 2)
- ATF5 (activating transcription factor 5)
- TOP2A (DNA topoisomerase II alpha)
- NSMAF (neutral sphingomyelinase activation associated factor)
- SEMA3C (semaphorin 3C)
- COL1A2 (collagen type I alpha 2 chain)
- CBR3 (carbonyl reductase 3)
- MET (MET proto-oncogene, receptor tyrosine kinase)
- DDX3Y (DEAD-box helicase 3 Y-linked)
- PFN2 (profilin 2)
- CCND1 (cyclin D1)
- FKBP11 (FKBP prolyl isomerase 11)
- KRT19 (keratin 19)
- LY96 (lymphocyte antigen 96)
- GPNMB (glycoprotein nmb)
- KRT6B (keratin 6B)
- FOSL1 (FOS like 1, AP-1 transcription factor subunit)
- XBP1 (X-box binding protein 1)
- HOXA10 (homeobox A10)
- KRT14 (keratin 14)
- KRT5 (keratin 5)
- NIBAN1 (niban apoptosis regulator 1)
- IRAK1 (interleukin 1 receptor associated kinase 1)
- RAD23B (RAD23 nucleotide excision repair protein B)
- CA12 (carbonic anhydrase 12)
- GBE1 (1,4-alpha-glucan branching enzyme 1)
- BHLHE40 (basic helix-loop-helix family member e40)
- DPYD (dihydropyrimidine dehydrogenase)
- DDIT4 (DNA damage inducible transcript 4)
- FOXM1 (forkhead box M1)
- LAPTM4B (lysosomal protein transmembrane 4 beta)
- KRT6A (keratin 6A)
- FSCN1 (fascin actin-bundling protein 1)
- PDGFC (platelet derived growth factor C)
- ZHX2 (zinc fingers and homeoboxes 2)
- TBL1X (transducin beta like 1 X-linked)
- SUV39H1 (SUV39H1 histone lysine methyltransferase)
- PDIA3 (protein disulfide isomerase family A member 3)
- CYP1B1 (cytochrome P450 family 1 subfamily B member 1)
- EGFR (epidermal growth factor receptor)
- EREG (epiregulin)
